ramifenazone-6097
Homo sapiens, Harmonizome dataset CMAP Signatures of Differentially Expressed Genes for Small Molecules

Set type: small molecule perturbation
Association: gene-small molecule associations by differential expression of gene following small molecule perturbation
Measurement: gene expression by microarray

Increased expression (99):
ELN, ELAVL2, MST1, IL1RN, LIF, DEFB126, HTR1B, BTG2, LGALS9, FUT5, RASSF9, PAPPA2, MARS1, HEY2, SPOCK1, CCIN, GP5, PCDHB17P, PAX8, GLB1L, NFX1, GCK, SCN2B, RUNX1, NAA80,
DENND1C, CDHR2, PPP5C, H4C1, ZNF175, CBX2, MILR1, SLN, BUB1, TAGLN3, TAF6L, GSN, TIMP3, PIP, VN1R1, RNF125, MPZ, APBA1, SLC11A1, USP22, SNTG1, TENM1, PROZ, BIN1, YIPF4,
LCOR, TREM1, BAZ2A, CYP2A7, GBP2, HSF1, DGKB, PAX3, KCNAB1, ETV5, MAGEC1, HOXA10, GRM1, BGN, FADS2, PAICS, RPA4, XPNPEP1, ERO1B, COL5A2, ZZEF1, INE1, PTGIR, LTBP4, MICAL1,
CXCR2, DGCR8, UCP1, BMP8A, OTUD7B, MIR622, ACTL8, PRB4, SHANK2, MVB12B, ZBTB48, DST, APLP1, PART1, MYBPC3, PRAMEF11, SGCD, FUT9, ARHGDIG, INSL5, RBFOX1, PRLR, DIAPH2-AS1, CEBPD

Decreased expression (97):
ABCC6, ACVR2B, ADM, AP3M2, BCAS1, BCORL1, BMP10, BTBD2, C8ORF60, CA5BP1, CBR3, CD151, CDK5, CHAC1, CHRNA6, CLSPN, CRIP1, CYP26A1, DNAJC28, DNMT3A, DUSP8, EHHADH, ERN1, ERN2, ESRP2,
EXOSC9, FAABTP, FBXL6, FGD1, FKBP1B, GCNT2, GLS2, GPRIN2, H2AC18, H4C6, HERC3, HLA-J, HOXB2, IFI35, IFNA14, IFNAR1, IL22, ITIH2, KDM8, KIAA0319L, KLHL25, KRT24, KYAT1, LENEP, LIN7A,
LPXN, LRP5L, LY6D, LY6G6C, LYRM2, LYRM9, LZTS3, MAFG, MGC12488, MYOZ3, NABP2, NHLRC2, NKRF, OTUD3, PDE12, PIGN, PLA2G10, POLL, POMT2, PORCN, PPARG, RAB40C, RFXAP, RHOC, RPAP1,
SEMA4D, SIGLEC15, SLC25A21, SLC68A1, SLPI, STAG3L1, STEAP1, STRA6, SUN2, TAB1, TMA16, TMEM242, TNS2, TRAPPC14, UNC119, UPK3B, USB1, XDH, YIF1A, ZNF219, ZNF428, ZNF675
